Organism: Homo sapiens
Source: Harmonizome dataset CM4AI KOLF21J CRISPRi Gene Perturbation Atlas
Set type: gene perturbation
Association: gene-gene perturbation associations by differential expression of gene A following perturbation of gene B
Measurement: gene expression by RNA-seq

Increased expression (204):
ALDOB, ANKRD55, IL21R, OCM, OASL, LOC124906010, FBXL22, ANXA8, DOK2, ARMCX5-GPRASP2, PRB1, NAT16, GNAT2, HSD17B13, PPP1R14D, TAFA3, TBXT, TMEM238L, MYO16, NOD2, MYBPHL, FGF21, PCDHGB3, DDN, PRSS41,
SLC26A4, SDR9C7, NIPSNAP3B, CARD16, VTN, TREM1, MS4A4A, SLC25A45, EPB42, CPLX3, GRIN2C, GNRHR, OCSTAMP, SLC28A3, FGF7, GNAT1, SFTPB, BRINP3, GPR22, TLX2, NFAM1, CD300A, DIO1, FETUB, CSTL1,
OR2AG1, KRTAP5-7, SLC6A18, SIX6, KRT80, FRG2C, SPEM1, CLDN14, OPRM1, AVPR1A, OTOF, PTH1R, H3-5, TMEM271, TERB1, SPEM2, GSTT4, MEIOSIN, MAJIN, AKAIN1, GC, FCMR, VSIG8, TARP, SRL,
TAS2R5, MEP1B, CDKN2A, ACTL8, MEOX1, NHLRC1, MYH13, RUNX3, APOBEC1, OR2L2, FGFBP2, OR10AG1, DYNAP, C15orf62, GGT5, GCNT3, BAHCC1, DRD5, HKDC1, CALHM1, OLFML1, BPIFB4, CYP2A6, CXCR3, MAB21L3,
ARR3, CNTF, GNA15, TMEM132E, ITGBL1, CIDEA, PRSS54, ANKRD33, CRHR1, LMOD2, PRR23A, GJC2, TTC22, GBX2, LMAN1L, TSPAN19, LRRC25, GPR61, PRSS38, SLC4A1, TAAR6, CHRNA2, PDZRN4, HOPX, HRCT1,
OR56A3, TEKT5, IL1A, ADGRF4, HOXB3, IBSP, SSX3, KCTD4, MMP12, CDCP2, CLNK, LANCL3, AOC1, DHRS9, ISLR2, GALP, NPR3, TGM6, MT1A, CHRM4, MT1M, POTEE, CHAD, GLT6D1, ADGRL4,
TOP3A, ANAPC10, CLDN16, HTR1F, DOLK, PARVG, UPB1, CKMT1B, ACOX2, PLA2G2C, CYP2C8, ZFP57, CD101, DPPA3, RSPH1, DENND2D, ADAM20, THRAP3, RMDN1, SERGEF, VEGFD, RIOK2, BTRC, FRMPD3, IMMP2L,
FBXO2, CLPP, MAGIX, LDB3, HEATR9, ABCC1, DECR1, MRM2, MAP4K3, ZNF177, SLC5A2, ZDHHC11B, RAB24, DPF3, SIRAL1, MRRF, CAPN2, TBC1D10B, CLSPN, MCEE, HIF1A, ZNF830, PPP1R18, ZNF625, DDAH1,
SOD3, CLIC1, PIK3R5, MCC

Decreased expression (107):
ARC, RCSD1, ZGLP1, ADH6, ABCD1, FGFR3, PIH1D2, LCT, MAGEB17, GJB3, APOB, RUFY4, MCHR1, KCNJ8, KIF19, DOK7, TMEM184A, PRODH, GLRA3, SLC10A4, EXTL1, ZNF750, KIF1C-AS1, SLC22A31, CISH,
ISL2, IZUMO3, TIGD3, ALDH3A1, ATP13A4, BHMT, CCDC177, FMO5, SLC30A6, JAKMIP3, CYTIP, CFAP100, UCMA, CCNB3, SV2C, NTF4, NDUFB10, RSL24D1, GPATCH4, RNF182, MFAP3, GATM, TPBG, CYBA, EFCAB8,
FCSK, NRG4, SRSF8, CGN, PTPRD, NDUFB8, IPO7, BRSK1, DEF6, MADCAM1, AHI1, GAA, LRRC37A2, WSCD1, PIP5K1A, INAVA, ZNF431, MANEAL, ERVH48-1, HSD17B1, BEST2, ZNF678, NMBR, ANGPT4, ECM2,
PIGW, TXNRD1, RAB9B, PRKN, TRIM26, TSSK6, TRIM47, HYAL3, MYO1B, ZNF23, UBE4A, NPR2, DEDD2, FDPS, ABCB9, DDX55, KRABD3, ETS1, STK32B, ZNF445, CDC14A, HLA-DRB1, NAPB, SMIM1, TSPEAR,
MSANTD4, KCNH6, PYGO1, STRADA, BRD8, MMP15, NSUN3

Gene set: RBP2
retinol binding protein 2, cellular. RBP2 is an abundant protein present in the small intestinal epithelium. It is thought to participate in the uptake and/or intracellular metabolism of vitamin A. Vitamin A is a fat-soluble vitamin necessary for growth, reproduction, differentiation of epithelial tissues, and vision. RBP2 may also modulate the supply of retinoic acid to the nuclei of endometrial cells during the menstrual cycle. [provided by RefSeq, Jul 2008] (NCBI Entrez Gene Database, 5948)
